Gene list: Tucatinib_HepG2/C3A
Species: Homo sapiens
Database: Harmonizome dataset Tahoe Therapeutics Tahoe 100M Perturbation Atlas
Description: Tucatinib perturbation in HepG2/C3A cell line (Tahoe Therapeutics)
Set type: drug perturbation
Association: gene-drug perturbation associations by differential expression of gene following drug perturbation
Measurement: gene expression by RNA-seq

Increased expression (100):
- HIVEP2 (HIVEP zinc finger 2)
- SAMD4A (sterile alpha motif domain containing 4A)
- SVIL (supervillin)
- FN1 (fibronectin 1)
- ERRFI1 (ERBB receptor feedback inhibitor 1)
- ITGA2 (integrin subunit alpha 2)
- SPTBN1 (spectrin beta, non-erythrocytic 1)
- DCBLD2 (discoidin, CUB and LCCL domain containing 2)
- ATXN1 (ataxin 1)
- PDLIM5 (PDZ and LIM domain 5)
- AKAP12 (A-kinase anchoring protein 12)
- TRIO (trio Rho guanine nucleotide exchange factor)
- PLCB1 (phospholipase C beta 1)
- GBE1 (1,4-alpha-glucan branching enzyme 1)
- GRB10 (growth factor receptor bound protein 10)
- ASPH (aspartate beta-hydroxylase)
- MYH9 (myosin heavy chain 9)
- CRIM1 (cysteine rich transmembrane BMP regulator 1)
- EXT1 (exostosin glycosyltransferase 1)
- LRMDA (leucine rich melanocyte differentiation associated)
- FNDC3B (fibronectin type III domain containing 3B)
- MBNL2 (muscleblind like splicing regulator 2)
- DTNA (dystrobrevin alpha)
- PLOD2 (procollagen-lysine,2-oxoglutarate 5-dioxygenase 2)
- FAT1 (FAT atypical cadherin 1)
- FOXP1 (forkhead box P1)
- UBR4 (ubiquitin protein ligase E3 component n-recognin 4)
- ACSL5 (acyl-CoA synthetase long chain family member 5)
- LPP (LIM domain containing preferred translocation partner in lipoma)
- LOC112694756 (uncharaterized LOC112694756)
- GMDS (GDP-mannose 4,6-dehydratase)
- FAM107B (family with sequence similarity 107 member B)
- ABTB2 (ankyrin repeat and BTB domain containing 2)
- KIAA1217 (KIAA1217)
- HSPA1B (heat shock protein family A (Hsp70) member 1B)
- RPL4 (ribosomal protein L4)
- MBNL1 (muscleblind like splicing regulator 1)
- KYNU (kynureninase)
- SDC4 (syndecan 4)
- DST (dystonin)
- RPL3 (ribosomal protein L3)
- SLC41A2 (solute carrier family 41 member 2)
- PAWR (pro-apoptotic WT1 regulator)
- FRMD5 (FERM domain containing 5)
- MACF1 (microtubule actin crosslinking factor 1)
- SMAD3 (SMAD family member 3)
- MAGI2 (membrane associated guanylate kinase, WW and PDZ domain containing 2)
- TNS1 (tensin 1)
- PITPNC1 (phosphatidylinositol transfer protein cytoplasmic 1)
- ZEB1 (zinc finger E-box binding homeobox 1)
- ASAP1 (ArfGAP with SH3 domain, ankyrin repeat and PH domain 1)
- ANO6 (anoctamin 6)
- AGAP1 (ArfGAP with GTPase domain, ankyrin repeat and PH domain 1)
- EHBP1 (EH domain binding protein 1)
- RASGRF2 (Ras protein specific guanine nucleotide releasing factor 2)
- PLEC (plectin)
- HSPA8 (heat shock protein family A (Hsp70) member 8)
- DSPP (dentin sialophosphoprotein)
- GCLC (glutamate-cysteine ligase catalytic subunit)
- PPARD (peroxisome proliferator activated receptor delta)
- RASA2 (RAS p21 protein activator 2)
- DIAPH1 (diaphanous related formin 1)
- AFF1 (ALF transcription elongation factor 1)
- PSME4 (proteasome activator subunit 4)
- SESTD1 (SEC14 and spectrin domain containing 1)
- ZBTB20 (zinc finger and BTB domain containing 20)
- PTP4A1 (protein tyrosine phosphatase 4A1)
- ARHGAP21 (Rho GTPase activating protein 21)
- ITPR3 (inositol 1,4,5-trisphosphate receptor type 3)
- TLE4 (TLE family member 4, transcriptional corepressor)
- TBC1D22A (TBC1 domain family member 22A)
- ERN1 (endoplasmic reticulum to nucleus signaling 1)
- MALRD1 (MAM and LDL receptor class A domain containing 1)
- CRY1 (cryptochrome circadian regulator 1)
- FMNL2 (formin like 2)
- IGF2BP2 (insulin like growth factor 2 mRNA binding protein 2)
- TNFRSF21 (TNF receptor superfamily member 21)
- MKLN1 (muskelin 1)
- RUNX1 (RUNX family transcription factor 1)
- ROBO1 (roundabout guidance receptor 1)
- AFDN (afadin, adherens junction formation factor)
- SIPA1L1 (signal induced proliferation associated 1 like 1)
- FNIP1 (folliculin interacting protein 1)
- ADARB1 (adenosine deaminase RNA specific B1)
- ASAP2 (ArfGAP with SH3 domain, ankyrin repeat and PH domain 2)
- USP34 (ubiquitin specific peptidase 34)
- GAREM1 (GRB2 associated regulator of MAPK1 subtype 1)
- SPTAN1 (spectrin alpha, non-erythrocytic 1)
- FLNB (filamin B)
- LCOR (ligand dependent nuclear receptor corepressor)
- CTNNA1 (catenin alpha 1)
- INTS6 (integrator complex subunit 6)
- NEDD4L (NEDD4 like E3 ubiquitin protein ligase)
- USP47 (ubiquitin specific peptidase 47)
- ADAM9 (ADAM metallopeptidase domain 9)
- NR3C1 (nuclear receptor subfamily 3 group C member 1)
- ARIH1 (ariadne RBR E3 ubiquitin protein ligase 1)
- SYNE1 (spectrin repeat containing nuclear envelope protein 1)
- EEF1A1 (eukaryotic translation elongation factor 1 alpha 1)
- LARGE1 (LARGE xylosyl- and glucuronyltransferase 1)

Decreased expression (100):
IGF2, SERPINA1, SERPINE1, MT2A, GAPDH, APOA2, RPS6, TPT1, FTL, GPC3, RPLP1, HSP90B1, RPL11, RPL37A, RPS8, ENO1, AHSG, RPS12, RPL35A, RPS19, TIMP1, ACSL4, TRIM26, APOB, SCD,
APOE, RPS24, FBF1, RPL23, RPS27A, RPL34, PTMA, RPL31, RPL12, GNAS, RPLP2, PABPC1, RACK1, EML4, RPS3, RPLP0, RRBP1, AMBP, MARCKS, RPS29, RPS14, TMSB10, HMGA1, IER3, GDF15,
APOA1, ETFB, RPL26, ITPR2, RPS25, RPS21, RPS23, RPL9, B2M, RPS13, RPL19, UBE2D2, RPL37, EGR1, S100A9, LYZ, TM4SF1, CPE, RPL28, TAX1BP1, TPM4, RPS16, KTN1, EIF1, NAP1L1,
CALR, RPL32, TMEM123, RPL13A, ATP1B1, RBM39, RPS5, CAMK2N1, RPS17, A2M, PDIA3, NUCKS1, KPNB1, RPL27A, HSPA5, RPL30, RPL7, CP, APOC1, APOH, RPL5, RPS11, RPL7A, CST3, RPL10A
